Organism: Homo sapiens
Source: Enrichr library LINCS L1000 Chem Pert
Set type: genes differentially expressed after treatment with a drug or compound
Resource: https://clue.io/

Up-regulated or higher (18):
- ATP6V0E1 (ATPase H+ transporting V0 subunit e1)
- NPBWR2 (neuropeptides B and W receptor 2)
- NR2F6 (nuclear receptor subfamily 2 group F member 6)
- DSG2 (desmoglein 2)
- RARB (retinoic acid receptor beta)
- ST3GAL6 (ST3 beta-galactoside alpha-2,3-sialyltransferase 6)
- NOTCH1 (notch receptor 1)
- ITGB3 (integrin subunit beta 3)
- NAXD (NAD(P)HX dehydratase)
- CTRB2 (chymotrypsinogen B2)
- PNLIPRP2 (pancreatic lipase related protein 2 (gene/pseudogene))
- CA12 (carbonic anhydrase 12)
- EP400 (E1A binding protein p400)
- CYP2A6 (cytochrome P450 family 2 subfamily A member 6)
- PMPCA (peptidase, mitochondrial processing subunit alpha)
- CPS1-IT1 (CPS1 intronic transcript 1)
- DHRS2 (dehydrogenase/reductase 2)
- COPS8 (COP9 signalosome subunit 8)

Down-regulated or lower (8):
BCAR3, BIRC3, CPD, EID1, IPO7, PHC1, PRPF18, PTPN21

Gene list: CPC004 HT29 6H-amoxapine-10.0
